Organism: Homo sapiens
Source: Harmonizome dataset LINCS L1000 CMAP CRISPR Knockout Consensus Signatures
Set type: gene perturbation
Association: gene-gene associations by differential expression of gene A following perturbation of gene B
Measurement: gene expression by L1000 assay

Increased expression (250):
HS2ST1, LCP1, DNAJA3, NIBAN1, CCND1, TACSTD2, TUBA1A, AQP3, BEX3, KRT5, S100A8, GNAS, S100A2, GSTM3, IFITM3, IFITM1, IFI6, PRKACB, SNCA, AK4, DEGS1, KRT1, SLC39A8, TMEM45A, TYRP1,
CD52, WDR7, PRAME, IFI44, PDIA3, CADM1, GGH, ARID4A, LPAR6, IL1RN, DEFA4, CLEC2B, MSMO1, GCA, TUBA4A, RNF167, SFTPC, RAD23B, PKP1, NRGN, SPTSSA, CEP70, CEACAM8, FOXC1, TMEM158,
SFTPA2, LAMP3, CD59, SCGB1A1, ACP3, FST, TMSB15A, CRELD2, IGFBP2, SOSTDC1, GLO1, MXI1, SERPINE2, SFTPD, LAPTM4B, NETO2, ASF1A, DCK, BCHE, P4HA1, FCGR2B, SPARC, ARG1, PDPK1, CTSS,
CHIT1, CD36, CYTL1, HMGCS1, DIRAS3, FCN1, MMP9, GPR65, THEMIS2, IFI44L, BBX, ARRB2, PTPRO, PHF20, GRB7, KRT10, GANAB, MT1HL1, CXADR, SLC47A1, CTBS, RPRD1A, ALDH1A3, DSG1, ALOX5,
BPI, NMU, PECR, MYH10, DKK3, ST6GALNAC5, SOAT1, PRSS21, NVL, PLA2G12A, BPHL, FABP7, TRPS1, CKAP4, TARP, PIP5K1A, LORICRIN, HBD, GBE1, IDI1, TRIM14, ZNF184, SCRG1, RCN2, ADO,
MMP8, CAMP, CYP27A1, ERGIC2, MICAL2, TIPRL, IFIT1, TIMM22, NFAT5, PPP3CA, CCDC47, ENC1, GALNT1, NFIB, DDX60, HTRA1, ACTN1, NCF2, BCL2A1, RAPSN, PCP4, PDSS2, TSPAN12, KLRB1, IL1RAP,
BLTP2, ADORA2B, NSG1, CLEC5A, PIK3R1, CRYM, GPM6A, CSRP3, NREP, AMACR, TCEAL1, SAMHD1, SPRR1B, HAUS3, KRT23, HBB, F2R, H2AZ1, IFITM2, LMO3, HEY1, MPO, RPS4Y1, WWTR1, ALDH3A2,
SLC15A2, HSDL2, HK3, RAB14, MSR1, TMEM100, FCER1A, RNASE6, ACP2, NUCKS1, ZNF395, YME1L1, MEIS2, PIGK, MNAT1, SIKE1, BANK1, LGALS1, DEK, TM6SF1, SFTPB, PPBP, GARS1, MMP7, AQP4,
HOMER3, PLBD1, CA2, POLE3, CRBN, CXCL14, LYVE1, SPCS3, DPYD, STRAP, OTULINL, CRABP1, TMED9, IL10RA, S100A9, OSBPL11, SRP9, ITM2B, ACAT2, CLEC7A, RNF5, SERPINI1, LTBP1, CASP1, CDC7,
TNC, IFT57, MPDZ, ASH2L, C5AR1, FEZ1, ACP5, MAP9, ALDH6A1, PARP8, ZFP36L1, CYBB, FGR, TSFM, CNR1, ELOVL5, SPIN1, ALCAM, ITGAM, GNPTAB, NME5, RPN2, SLC6A8, SLFN12, DBT

Decreased expression (249):
FIS1, SPRED2, S100P, KRT19, AGR2, STC1, TCTA, RGS5, TFF1, SERPINA1, ALDH1A1, CHAC1, NID2, AKR1B10, CHIC2, ASNS, SPINK1, MMP1, EPCAM, AKR1C3, KRT18, PDGFRA, TIMM17B, HSPB1, CXCL12,
HSPA1A, TFF3, EEF1A2, AEBP1, BIK, BIRC3, COL6A2, C1S, INSR, APOA2, AREG, ENPP2, GPX2, RALB, CRIP1, IGFBP6, PSCA, COL15A1, ADIRF, PPFIBP2, CRISPLD2, ASS1, MAGEA3, TNS3, XIC,
SERPING1, AKR1C2, OFD1, AKR1C1, DIPK1A, UBA1, HSD17B2, HEPH, FGB, C3, MMP3, COL1A1, OGT, ISLR, PLAAT3, POU2AF1, TMEM135, CDH1, SLC39A14, RBM47, STX1A, ARL14, CYBA, KRT7, FBLN1,
ITGB4, PLPP1, TXLNA, SERPINF1, MYRF, FHL2, SLC25A6, RHOB, DCN, MXRA5, ANXA10, COL14A1, TM4SF1, CD38, PHLDA1, GAS6, PERP, WDR45, CCL20, FA2H, KLK6, ASPN, CCL19, UCP2, KDM6A,
IL6, RND3, PER2, GSTP1, PLAAT4, CEMIP, DUSP5, AIM2, DACT1, IER5, STEAP3, SH3BP4, CCN2, STC2, MLXIP, COL6A3, MAGEA12, LGALS4, FGF13, MYO5C, NADSYN1, LDB2, ETS2, HEBP2, RGS16,
GCNT3, SVEP1, MYO15B, DYNLL1, PNN, MFAP5, CDKN1A, MCF2L, GOLGA8A, STEAP1, KRT20, COL6A1, CEL, ACTA2, CHGB, MXRA8, TMEM243, PLVAP, FXR1, CLEC11A, ALDH2, SCD5, ANKRD10, APOA1, BTF3P11,
FAM50A, TFF2, LAMA2, POSTN, MZB1, TTR, DOCK9, VAMP1, CXCL5, SASH1, ALB, DEPP1, UGT2B28, APOB, DDX3X, TP53I3, FYN, SYNE3, REG1A, SPATA20, PNISR, EGR1, RUNX1T1, GRIA2, RAB9A,
PAMR1, HNRNPA1, PDGFRL, PLPP2, RBM25, ETFB, LUM, GABRE, GNA11, CEACAM5, ADAMTS5, VILL, UCKL1, TIMM13, COX7A1, CXCL2, ADAP1, HSPB8, CP, CHMP2A, H1-2, GRK5, IRS1, EFHD1, MUC5B,
TCERG1, UPF3A, TIPARP, PFDN4, LYN, IL32, ITPR3, ARGLU1, GOLGA8H, NOTCH3, ELL2, ADCY1, NMNAT2, CALCOCO2, BEX1, ATP5MF, DEPTOR, CPT1A, TRRAP, BTAF1, AEN, UPF3B, PBX3, RPS27L, MICAL1,
REX1BD, HSPA6, CXCL9, LRRC15, RABAC1, OLFML3, PDK4, LGALS3BP, ALDH3A1, FILIP1L, HTATIP2, OSR2, PLK2, CES3, ZSCAN18, MAP7, CHGA, TAX1BP3, RUFY2, CDC34, MCM7, HOXC6, CD248, GYG2

Set: CYP2B6
cytochrome P450, family 2, subfamily B, polypeptide 6. This gene, CYP2B6, encodes a member of the cytochrome P450 superfamily of enzymes. The cytochrome P450 proteins are monooxygenases which catalyze many reactions involved in drug metabolism and synthesis of cholesterol, steroids and other lipids. This protein localizes to the endoplasmic reticulum and its expression is induced by phenobarbital. The enzyme is known to metabolize some xenobiotics, such as the anti-cancer drugs cyclophosphamide and ifosphamide. Transcript variants for this gene have been described; however, it has not been resolved whether these transcripts are in fact produced by this gene or by a closely related pseudogene, CYP2B7. Both the gene and the pseudogene are located in the middle of a CYP2A pseudogene found in a large cluster of cytochrome P450 genes from the CYP2A, CYP2B and CYP2F subfamilies on chromosome 19q. [provided by RefSeq, Jul 2008] (NCBI Entrez Gene Database, 1555)
Link: https://ncbi.nlm.nih.gov/gene/1555
